# fluorouracil homo sapiens gpl550 gds847 chdir

Organism: Homo sapiens
Source: Enrichr library Drug Perturbations from GEO 2014
Set type: genes differentially expressed after treatment with a drug or compound
Resource: http://www.ncbi.nlm.nih.gov/geo/

Up-regulated or higher (45):
19731, SIN3B, ZNF74, BTG2, SULF1, NOTCH1, AF146694, 12249, SUGT1P3, LIF, AK023309, AF147337, Z83934, AK022205, TXNRD1, F9, 19730, TPRN, CTCF, TP53INP1, GSKIP, BCORL1, STAM2, MCU, FAM169A,
FDXR, SDHAP3, GLCE, Z36840, AZI2, AL079309, 20038, PRXL2A, EDN2, GDF15, TRIM16, Z36780, CDKN1A, GRHL3, ID3, ABCD1, SESN1, PGAP1, ZNF346, SNORD7

Down-regulated or lower (62):
AK022022, X74804, AL137541, SCGB1D2, AF147431, AL360204, AF087974, AA136692, DKFZP564H213, NOL4L, SMAD7, 19386, MCM6, TAMM41, AK022094, ZNF529, AK021573, PIF1, AK022086, AK025286, AL109691, AK021971, AF086212, SCAF11, MINPP1,
EFCC1, AK001279, AK024937, AK022044, HECW2, CENPQ, AL049390, AK024950, AK022164, CTNNB1, TAF1D, AK024196, HNRNPH1, NCAPH, PTTG1, HMGB1, SUZ12, IRS2, 19415, AF086232, U58658, AK022040, GOLGA2P5, AK001819, AK022372,
ANKRD26, AK025243, AL117611, AF075002, AF086036, FHL1, 17311, PDXDC2P, LRRC15, AB002448, RUFY2, CPSF6

Study: GDS847
